# CPC014 HCC515 6H-BRD-U74615290-10.0

Organism: Homo sapiens
Source: Enrichr library LINCS L1000 Chem Pert
Set type: genes differentially expressed after treatment with a drug or compound
Resource: https://clue.io/

Up-regulated or higher (36):
C2CD5, TMEM132A, BTBD7, CENPS, ARHGEF6, ATP2A3, PRPF18, GUF1, SHTN1, ERG, SCARB1, PPP2R5D, HS3ST1, NR0B1, ASPN, SESN1, C2, ALDH3A2, DNAJC9, KCNA10, DECR2, RAB11B, LILRB3, ACAA2, NCK2,
HFE, KCNA2, GH1, KATNA1, LMAN1, NMT1, CEP76, ALDH1A3, AP1M2, CA12, ZSWIM8

Down-regulated or lower (32):
- HBB (hemoglobin subunit beta)
- GNPDA1 (glucosamine-6-phosphate deaminase 1)
- CD81 (CD81 molecule)
- ATP5MJ (ATP synthase membrane subunit j)
- HMGCS1 (3-hydroxy-3-methylglutaryl-CoA synthase 1)
- ABCC6 (ATP binding cassette subfamily C member 6)
- EP300 (EP300 lysine acetyltransferase)
- CACNB1 (calcium voltage-gated channel auxiliary subunit beta 1)
- ATG3 (autophagy related 3)
- ADAMTS2 (ADAM metallopeptidase with thrombospondin type 1 motif 2)
- CRYZ (crystallin zeta)
- ADK (adenosine kinase)
- NALF2 (NALCN channel auxiliary factor 2)
- CTTN (cortactin)
- ATXN7L1 (ataxin 7 like 1)
- DNPH1 (2'-deoxynucleoside 5'-phosphate N-hydrolase 1)
- ANKRD12 (ankyrin repeat domain 12)
- KNOP1 (lysine rich nucleolar protein 1)
- CUL9 (cullin 9)
- ATP2C1 (ATPase secretory pathway Ca2+ transporting 1)
- FZD2 (frizzled class receptor 2)
- GLRX (glutaredoxin)
- BPESC1 (blepharophimosis, epicanthus inversus and ptosis candidate 1)
- CLN3 (CLN3 lysosomal/endosomal transmembrane protein, battenin)
- EPM2A (EPM2A glucan phosphatase, laforin)
- AGK (acylglycerol kinase)
- ARHGAP33 (Rho GTPase activating protein 33)
- PHGDH (phosphoglycerate dehydrogenase)
- MELK (maternal embryonic leucine zipper kinase)
- ZNF821 (zinc finger protein 821)
- DENR (density regulated re-initiation and release factor)
- HSPH1 (heat shock protein family H (Hsp110) member 1)
